Organism: Homo sapiens
Source: Enrichr library LINCS L1000 Chem Pert
Set type: genes differentially expressed after treatment with a drug or compound
Resource: https://clue.io/

Up-regulated or higher (102):
- CD4 (CD4 molecule)
- ZWINT (ZW10 interacting kinetochore protein)
- DUSP7 (dual specificity phosphatase 7)
- PPFIBP1 (PPFIB scaffold protein 1)
- GJD2 (gap junction protein delta 2)
- EDA (ectodysplasin A)
- NBR1 (NBR1 autophagy cargo receptor)
- CDC14A (cell division cycle 14A)
- ITGB5 (integrin subunit beta 5)
- XK (X-linked Kx blood group antigen, Kell and VPS13A binding protein)
- TAX1BP1 (Tax1 binding protein 1)
- B9D2 (B9 domain containing 2)
- ARID1A (AT-rich interaction domain 1A)
- ZWILCH (zwilch kinetochore protein)
- SMARCA4 (SWI/SNF related BAF chromatin remodeling complex subunit ATPase 4)
- PNLIPRP2 (pancreatic lipase related protein 2 (gene/pseudogene))
- NCR3 (natural cytotoxicity triggering receptor 3)
- FRZB (frizzled related protein)
- MAP2K2 (mitogen-activated protein kinase kinase 2)
- DSTNP2 (DSTN pseudogene 2)
- EIF1AX (eukaryotic translation initiation factor 1A X-linked)
- ITGB6 (integrin subunit beta 6)
- GNAI2 (G protein subunit alpha i2)
- FCN1 (ficolin 1)
- NUCB2 (nucleobindin 2)
- MRPL12 (mitochondrial ribosomal protein L12)
- ECEL1 (endothelin converting enzyme like 1)
- CASP10 (caspase 10)
- DUSP22 (dual specificity phosphatase 22)
- CYTH2 (cytohesin 2)
- CLEC4A (C-type lectin domain family 4 member A)
- VWA7 (von Willebrand factor A domain containing 7)
- AGK (acylglycerol kinase)
- CRYZ (crystallin zeta)
- SMC1A (structural maintenance of chromosomes 1A)
- NR2F6 (nuclear receptor subfamily 2 group F member 6)
- AZI2 (5-azacytidine induced 2)
- ERBB3 (erb-b2 receptor tyrosine kinase 3)
- ADCY3 (adenylate cyclase 3)
- VAV3 (vav guanine nucleotide exchange factor 3)
- ETAA1 (ETAA1 activator of ATR kinase)
- DNAJC6 (DnaJ heat shock protein family (Hsp40) member C6)
- IL6ST (interleukin 6 cytokine family signal transducer)
- MTMR7 (myotubularin related protein 7)
- TCP11L1 (t-complex 11 like 1)
- ST3GAL6 (ST3 beta-galactoside alpha-2,3-sialyltransferase 6)
- DNTTIP2 (deoxynucleotidyltransferase terminal interacting protein 2)
- TP53 (tumor protein p53)
- PMPCA (peptidase, mitochondrial processing subunit alpha)
- PROS1 (protein S)
- IRS4 (insulin receptor substrate 4)
- ACTB (actin beta)
- MEIS3P1 (Meis homeobox 3 pseudogene 1)
- CCNA2 (cyclin A2)
- ADA (adenosine deaminase)
- AKR1C1 (aldo-keto reductase family 1 member C1)
- CYP2R1 (cytochrome P450 family 2 subfamily R member 1)
- DIAPH1 (diaphanous related formin 1)
- DNAH6 (dynein axonemal heavy chain 6)
- CASKIN2 (CASK interacting protein 2)
- EPAS1 (endothelial PAS domain protein 1)
- CDC5L (cell division cycle 5 like)
- ARL6IP4 (ARF like GTPase 6 interacting protein 4)
- BMP3 (bone morphogenetic protein 3)
- AVIL (advillin)
- EFCAB11 (EF-hand calcium binding domain 11)
- ITGB3 (integrin subunit beta 3)
- KRIT1 (KRIT1 ankyrin repeat containing)
- GNB1L (G protein subunit beta 1 like)
- FAM53C (family with sequence similarity 53 member C)
- PTGDR (prostaglandin D2 receptor)
- NRTN (neurturin)
- NAV2 (neuron navigator 2)
- ANKMY1 (ankyrin repeat and MYND domain containing 1)
- APOOL (apolipoprotein O like)
- KNG1 (kininogen 1)
- PSMA7 (proteasome 20S subunit alpha 7)
- ANXA2P2 (annexin A2 pseudogene 2)
- MAMLD1 (mastermind like domain containing 1)
- PKP3 (plakophilin 3)
- ARFGEF1 (ARF guanine nucleotide exchange factor 1)
- DUSP3 (dual specificity phosphatase 3)
- ABR (ABR activator of RhoGEF and GTPase)
- CDK10 (cyclin dependent kinase 10)
- HIGD1B (HIG1 hypoxia inducible domain family member 1B)
- BIRC2 (baculoviral IAP repeat containing 2)
- EI24 (EI24 autophagy associated transmembrane protein)
- EIF4B (eukaryotic translation initiation factor 4B)
- SPAG7 (sperm associated antigen 7)
- RARB (retinoic acid receptor beta)
- MT1G (metallothionein 1G)
- EBP (EBP cholestenol delta-isomerase)
- ATF4 (activating transcription factor 4)
- DPT (dermatopontin)
- ANXA2P1 (annexin A2 pseudogene 1)
- EPHB1 (EPH receptor B1)
- NALF2 (NALCN channel auxiliary factor 2)
- CAPN10 (calpain 10)
- ARL3 (ARF like GTPase 3)
- ELK1 (ETS transcription factor ELK1)
- CAPN9 (calpain 9)
- CAPN1 (calpain 1)

Down-regulated or lower (38):
- AASS (aminoadipate-semialdehyde synthase)
- AKR1B1 (aldo-keto reductase family 1 member B)
- ASAP3 (ArfGAP with SH3 domain, ankyrin repeat and PH domain 3)
- ASPH (aspartate beta-hydroxylase)
- ATP2B1 (ATPase plasma membrane Ca2+ transporting 1)
- ATP6V0A4 (ATPase H+ transporting V0 subunit a4)
- ATXN10 (ataxin 10)
- CCL8 (C-C motif chemokine ligand 8)
- CD84 (CD84 molecule)
- CIAPIN1 (cytokine induced apoptosis inhibitor 1)
- CR2 (complement C3d receptor 2)
- DAXX (death domain associated protein)
- DIPK2B (divergent protein kinase domain 2B)
- DPP6 (dipeptidyl peptidase like 6)
- EED (embryonic ectoderm development)
- FAM149B1 (family with sequence similarity 149 member B1)
- FAM153A (family with sequence similarity 153 member A)
- FKBP4 (FKBP prolyl isomerase 4)
- GMNN (geminin DNA replication inhibitor)
- GOSR1 (golgi SNAP receptor complex member 1)
- HLA-DRA (major histocompatibility complex, class II, DR alpha)
- HRH3 (histamine receptor H3)
- ICAM1 (intercellular adhesion molecule 1)
- IGFBP2 (insulin like growth factor binding protein 2)
- ITGA2B (integrin subunit alpha 2b)
- KNL1 (kinetochore scaffold 1)
- LINC01565 (long independently transcribed non-coding RNA 1565)
- NCK2 (NCK adaptor protein 2)
- PDIA6 (protein disulfide isomerase family A member 6)
- PSMG1 (proteasome assembly chaperone 1)
- RGS10 (regulator of G protein signaling 10)
- SH3BP5 (SH3 domain binding protein 5)
- SPDL1 (spindle apparatus coiled-coil protein 1)
- TDRD3 (tudor domain containing 3)
- TLE1 (TLE family member 1, transcriptional corepressor)
- TNIP1 (TNFAIP3 interacting protein 1)
- TRIB1 (tribbles pseudokinase 1)
- URI1 (URI1 prefoldin like chaperone)

Set: CPC015 HT29 6H-wortmannin-10.0
